Organism: Homo sapiens
Source: Harmonizome dataset Carcinogenome Chemical Perturbation Carcinogenicity Signatures
Set type: small molecule perturbation
Association: gene-small molecule perturbation associations by differential expression of gene following small molecule perturbation
Measurement: gene expression by L1000 assay

Increased expression (15):
LOC122526780, MTHFD2, COQ8A, PRR15L, ABCB6, ADO, ALG8, STIMATE, TSTD1, CLPX, DDB2, SLC3A2, C5, SLC1A5, CLNS1A

Decreased expression (12):
PLIN2, PSMD10, MT1X, DHRS7, HERPUD1, MRPS22, VAT1, PRL, HSD3B1, ZMIZ1, NUCB2, HMGCR

Gene list: CRCGN015_HEPG2_48H:O16
5-nitroacenaphthene 98.4 um perturbation at 48 h in HEPG2 (Carcinogenome)
